Gene set: A549 ROXADUSTAT 10UM 24H
Species: Homo sapiens
Database: Enrichr library Sciplex Drug Perturbation Signatures 2025
Set type: genes differentially expressed after treatment with a drug or compound
Resource: https://jaspar.elixir.no/

Up-regulated or higher (500):
NPAS2, STT3B, TPR, SACK1D, LCLAT1, TMBIM6, ATRAID, SLC22A23, ARHGDIA, FRK, DNM1, KDM2A, FAM107B, CCT4, SMURF1, FLVCR1, ZFP36L1, CLU, LAMA5, MISP, SLC7A5, RPLP1, ZNF569, PRICKLE2, VIM,
EMC7, FTL, DHX57, GAPDH, SNU13, MEIS2, S100A10, GIGYF2, MED13L, NFIA, EI24, IPO9, PLEKHA6, NEDD4, LTA4H, PSMD8, EPS15, MTCL1, ETV6, PGK1, ATP1A4, PRKCI, ZBTB38, RNASEH1, EIF5B,
ATG4C, GSK3A, VEGFB, SFTPA2, CXXC1, TRMT61B, UVRAG, ZFP30, ADGRL2, BLTP2, FLII, CDKL5, ARL6IP1, BTRC, IGF1R, TOB1, LASP1, GCLM, RSL1D1, TBC1D5, IGFBP3, KCTD1, ALDH3A2, BAIAP2L2, HAUS6,
PDK4, MRPL4, MPG, CLPTM1, RBM47, COX5B, HSPG2, COX8A, ALDH3B1, SETBP1, ATP5MC3, SLC5A6, PACSIN2, ASH2L, ACACA, POLR1A, MPRIP, BTN3A3, UQCC1, CAPN2, TRIM56, ALG8, PA2G4, BDP1, S100A4,
DENR, BTBD7, FKBP14, TGFB1, GPC1, MYRF, ZNF146, GPS1, SFPQ, CALM1, TRIP12, ITSN2, MRPS16, PTPRJ, AGAP1, TNS3, FUCA2, UACA, HMOX1, KDM4B, CTNNA1, MBOAT7, KRT7, ARSD, SREBF1,
CTSB, SAP30BP, ELF3, SRC, RAB40C, COBL, SPG11, VPS72, ANXA2, AP2S1, SHLD2, YES1, STX7, TM4SF20, CYB561A3, YWHAB, PARG, KIAA1671, SLC2A1, AHSA1, BCLAF3, GALM, HMGCR, TAF15, AKR1C2,
LPIN1, VDAC1, SELENOI, FADS2, BHLHE40, SLC2A13, SLTM, ELMO1, RPS24, MRTFA, PTMA, MYO1B, GTSE1, CEACAM6, FAM13A, CUEDC1, ELOVL5, DAG1, UBC, TEAD1, CDCA2, SH3D19, ATAD2B, FBXL17, DNM2,
NEK6, TMEM131, ARB2A, AFF4, TNS4, RPL35, HIVEP1, PDE1C, DCAF1, ABTB3, RPL32, ZBTB2, P4HA1, MYOF, RBFOX2, PLEKHM2, ASAP2, TOMM20, DFFA, CBL, GABRB3, PDIA6, CAMK2N1, PALLD, WWC3,
DCUN1D4, MGAT5, COP1, GPHN, MMS19, GIPC1, AKR1B10, AOPEP, CAPNS1, CST3, SMYD3, CCT3, LOC112694756, ZNF787, PDSS2, ASH1L, PAWR, ZDHHC16, CKAP5, NUDT5, JPT1, RNF24, LCMT1, EMC10, CTNNA3,
APRT, KRT8, ST3GAL4, KTN1, PIGL, IL1R1, SLC11A2, ABTB2, NXPE3, HELZ, TTC3, KIF16B, ATP1B3, TAX1BP1, CASK, PPP1R21, CACNB2, NRDC, COL5A2, CYP2S1, USP48, PUM2, RNF157, ARHGAP21, RNPEP,
CYP20A1, PFN1, SMAD6, FGD4, GALNT1, LDHA, PDE10A, MLPH, TP63, SMC6, FBXO17, MZT2B, ACLY, DDX56, APIP, CLNS1A, FANCA, RBMS2, CREB1, TM7SF3, VCL, RPS16, PCDH9, AHCTF1, SLC52A2,
CSTB, VGLL4, ANXA1, HGSNAT, LRP6, CPLX2, SNX8, S100A6, TMTC2, SUPT16H, NCOA3, KIF3A, TNPO3, LIMS1, EPHX1, SCFD2, FBL, TENT4B, PHACTR4, EPHB2, PAICS, SLC38A10, CHMP2A, CDK6, KIF21A,
GGT1, RPL23A, ESF1, LDHB, RPL4, GNPDA1, DLG1, RPS21, ANXA4, RPAP1, ELOB, ACTN4, SLC7A11, ZNF43, HNRNPU, PTMS, CD81, EIF3I, P3H2, HSP90AA1, EXT1, WDR45, DENND5A, PKM, AGPAT2,
AAK1, TPI1, TCF12, CRLF3, BMP1, TRAP1, HDGFL3, ALDH3A1, RAB10, FARS2, LARP1, MCCC2, CAVIN1, MRPS34, MFGE8, UBR1, PDXK, TMSB10, RFC2, BPTF, PLCH1, FXYD5, PLD3, PFKP, FKBP3,
TUFM, DGKG, TM4SF1, SMCHD1, NRG1, CEP120, SCAF11, BBX, SCAF1, ARHGAP18, EIF4EBP2, LY6E, ACBD6, HTATSF1, GUSB, CASP8AP2, MRPS18B, PPP4R3B, GPATCH4, CAMK2D, CDC42BPB, UBL4A, YME1L1, CD24, AHNAK2,
SH3PXD2B, VEZT, BMP6, HAT1, EXOC6, OSBPL10, GSR, ACTR10, SMARCC1, VKORC1L1, MMAB, SIGMAR1, CENPF, NUDC, ZFC3H1, PTGES3, PJA2, NRP2, LARP4, UQCRQ, SF3A1, GPX2, DPY19L1, KRT18, EIF1AX,
SIK3, ASPH, LARGE1, DOCK10, HMGA2, CREBBP, AURKA, KRT81, HIF1A, PMEPA1, TXN2, HNF1A, ALDH1A1, TPM3, PPP2R2A, PSMB5, PPP5C, POTEF, CELSR1, EIF4B, CUTA, COA1, UBE2H, PGPEP1, CANX,
PTPRF, SLC16A3, CNOT7, ENO1, MTPAP, RPL15, MCM3AP, GNB1, SLC12A2, EZR, FBXL3, LYRM2, ATRN, RPS3, DYNLL1, CCND3, MAP1B, THUMPD2, CYBA, FAM120A, NHLRC2, SEC11A, USO1, BRI3BP, FLNA,
ARL4C, CP, SETD1B, EVPL, SMG6, ERN1, PDLIM5, TACC3, RTTN, CALU, PARD6B, GSTP1, SURF1, BCL3, TIMM23, ADNP, RPL38, ZNF592, SNTB2, SGK1, HEXD, NFX1, LMNA, DIS3L2, RPS20,
ITPRID2, DNHD1, SPTBN1, GNPTAB, KATNIP, KATNBL1, G3BP1, PLEC, CCND1, ANKIB1, H4C3, SLC35F3, CLTC, PATJ, ZBED3, COTL1, FAM135A, TERF2, SPTBN4, PDS5B, UBR5, TMCC1, RPL8, CTCF, RC3H1

Down-regulated or lower (500):
ABCC1, ABCC3, ABL2, ACAP2, ACER3, ACTN1, ADAM9, ADGRA3, AFF1, AGFG1, AKAP12, AKR1C1, ANK3, ANKRD13D, ANKRD17, ANXA7, AP3B1, APBB2, APP, APPBP2, ARFGEF1, ARFGEF2, ARFIP1, ARHGAP12, ARHGAP24,
ARHGAP26, ARHGAP29, ARHGAP5, ARHGEF28, ARID1B, ARID4B, ARIH1, ARL15, ARL6IP6, ARPP19, ATF7IP2, ATM, ATOSA, ATP11C, ATP2B1, ATP5MC2, ATP8B1, ATXN2, AUTS2, B4GALT5, BAIAP2L1, BAZ1B, BCAS3, BCL2L1, BIRC6,
BMERB1, BMPR1B, BMPR2, BOD1L1, BPNT2, BTBD9, C5, CA12, CACNA1D, CACNA2D1, CACNG8, CAPRIN1, CCAR1, CCDC57, CCDC91, CCNT2, CCSER2, CD151, CD44, CD55, CDK13, CDR2, CDYL, CEMIP2, CENPV,
CEP112, CFH, CHCHD3, CHGB, CHORDC1, CHPT1, CLIP1, CLIP2, CLMN, CLOCK, CLSTN1, CMSS1, CNNM2, CNTN1, CNTNAP3, CNTNAP3B, COG5, COL4A3, CORIN, CORO2A, CPLANE1, CPNE4, CPNE8, CSGALNACT1, CSNK2A2,
CTBP2, CTSD, CUX1, CYP24A1, CYRIB, CYSTM1, DAPK1, DCAF6, DCBLD2, DCP1A, DDX46, DGKD, DIAPH2, DLGAP4, DNAJC7, DOCK1, DOCK5, DPP8, DRAM1, DROSHA, DUSP16, DYNC2I2, ECPAS, EEF1D, EFCAB14,
EFNA5, EIF4G2, ENAH, ENSA, EP300, ERBIN, ERC2, ERMP1, ESYT2, ETFA, EXOC6B, FA2H, FAF1, FAM114A1, FAM13B, FAM222B, FANCC, FASN, FBXL7, FBXO11, FBXW4, FCHSD2, FGB, FGFR1, FGG,
FHIT, FNBP4, FNDC3B, FRMD3, FRYL, GALK2, GAPVD1, GATAD2A, GCNT2, GEMIN5, GEN1, GFM1, GFPT1, GLIS3, GNAS, GOLGA2, GOSR1, GPATCH8, GPCPD1, GSK3B, GTF2IRD1, GTPBP4, GULP1, HACD2, HACD3,
HADHA, HDGF, HEATR1, HGD, HIBADH, HIP1, HIPK3, HNRNPUL1, HOMER2, HOOK3, HSDL2, HSP90B1, HSPA4, HSPA9, HUWE1, IDE, IDH1, IGF2BP3, ILRUN, INPP4B, INVS, IP6K2, IREB2, ITGA2, ITGB5,
ITPK1, ITSN1, JMJD1C, KCNJ14, KIAA1549, KIF2A, KIF5B, KPNA4, KSR1, KYNU, L2HGDH, LDLRAD4, LGALS12, LGALS3BP, LGR4, LMAN2, LPGAT1, LPP, LRMDA, LRP5, LRPPRC, LUZP1, LYRM4, MAML3, MAP2K6,
MAP3K14, MAP3K2, MAP3K20, MAP4, MAP4K3, MAPKAP1, MARK4, MBNL1, MCU, MDM2, MFF, MICU1, MIPOL1, MKI67, MKLN1, MPZL1, MRPL13, MRTFB, MSH3, MUC5AC, MUC5B, MYO10, MYO9A, N4BP2L2, NAA25,
NAE1, NBAS, NCEH1, NCKAP1, NCOA7, NCOR2, NDRG3, NDUFS8, NEB, NEDD4L, NEO1, NFATC3, NINL, NIPA1, NLN, NMT1, NOSTRIN, NPLOC4, NQO1, NSD1, NT5C2, NUAK1, NUDCD3, NUMB, NVL,
OGFOD3, OSGIN2, OXSR1, PANK2, PAPPA, PAPSS2, PARD3, PARN, PARP4, PCBP2, PCED1B, PDE4B, PDE4D, PDE7A, PDE7B, PDE8A, PDIA5, PDS5A, PDXDC1, PDZD8, PER2, PERP, PHC3, PHF21A, PHIP,
PI4KA, PICALM, PIK3C2A, PLA2G4A, PLAUR, PLCB1, PLCL2, PLIN3, PLOD1, PLXNA2, POC1B, PON2, PPARG, PPP1R12A, PPP1R12B, PPP1R9A, PPP2R5E, PPP6R2, PRKCA, PRKCSH, PRPF40B, PSME3IP1, PSME4, PTEN, PTGR1,
PTK2, PTP4A1, PTPN12, PTPRK, PTRH2, PVR, QRICH1, R3HDM2, RAB1A, RAB2A, RAD23B, RALGPS2, RAP1B, RAPGEF1, RAPGEF2, RAPH1, RASAL2, RBM20, RBM33, RBM39, RDH10, REEP3, REV3L, RFX7, RHPN2,
RILPL1, RIN3, RIOK3, RNF19A, RPH3AL, RPL18, RPL19, RPL3, RPL35A, RPL39, RPL7L1, RPS12, RPS7, RTF2, RTN4, SBF2, SBNO1, SCAMP2, SCD, SEC16A, SECISBP2, SEMA3C, SENP6, SESTD1, SETD5,
SGCD, SHANK2, SHMT1, SKI, SKIL, SLC22A3, SLC31A1, SLC36A4, SLC38A1, SLC38A2, SLC39A11, SLC45A4, SLMAP, SMAD3, SMG5, SMOC1, SNRPB, SNX14, SOS1, SPATS2, SPECC1, SQSTM1, SRFBP1, SRPK2, SRSF11,
SSH1, SSH2, SSR3, STK39, STOX2, STX8, SUMF1, SYAP1, SYNE2, SYT1, TACC2, TALDO1, TANC2, TBC1D8, TBK1, TBL1X, TBL1XR1, TCF25, TCTN3, THSD4, THSD7A, TKT, TLK1, TLN2, TMED3,
TMEM117, TMEM156, TMEM165, TMEM87B, TMOD3, TNFRSF21, TNPO1, TOP6BL, TOR1AIP1, TPD52, TPM4, TRA2A, TRAPPC10, TRIO, TRMT10B, TSLIG1, TSPAN14, TTC1, TTC27, TTC28, TXNDC11, TXNRD1, UBAP2, UBASH3B, UBE2K,
UBE2R2, UBE3C, UBR4, UGDH, UGGT1, USP22, USP33, USP34, USP54, USP8, UTRN, VCAN, VMP1, VPS13C, VSIG10, VTA1, VTI1A, VWA8, WAC, WASHC4, WDFY2, WDFY3, WDPCP, WDR43, WDR70,
WDR82, WRN, XIAP, XPO1, XPR1, XRCC5, XRCC6, XRN1, XRN2, YAP1, YIPF4, ZBTB20, ZC3HAV1, ZCCHC10, ZFAND3, ZFAND6, ZKSCAN1, ZMYM5, ZNF148, ZNF33A, ZNF532, ZNF609, ZNF638, ZNF652, ZSWIM7
